Organism: Homo sapiens
Source: Enrichr library L1000 Kinase and GPCR Perturbations
Set type: genes differentially expressed after knockdown, knockout, mutation or overexpression of the named gene
Resource: https://clue.io/

Up-regulated or higher (300):
AANAT, ABCC9, ACOT11, ACVR1B, ADGRG3, ADPRH, ADRA1A, AGTR2, AKAP8L, ANKRD36BP2, AP4E1, ARHGAP1, ARID4B, ASCL2, ASIC3, ATP10B, ATXN7L1, AVPR1A, BAIAP2L2, BAZ2B, BBS9, BCL2L10, BECN1, BMP10, BTRC,
C6orf47, CACNA1G, CAMKMT, CCDC82, CCDC92, CCNT2, CELF1, CHD2, CHRNA4, CHRNB3, CHRNB4, CLOCK, CNOT4, CNTNAP3B, CSF3, CYLD, DDB2, DDX49, DDX52, DHODH, DHX34, DIAPH2-AS1, DIS3, DOCK5, DOCK6,
DPY19L1P1, EDA, EDEM2, EDRF1, EEA1, EHD1, ELK4, EPS15L1, ESRRA, F2RL3, FAM174B, FAM32A, FARP2, FASTKD4, FBXO4, FBXW10B, FETUB, FNBP4, FOXA2, FRMD4A, FUT4, GAK, GALR1, GCC1, GFM1,
GLI2, GNA14, GOLGB1, GON4L, GOSR1, GP5, GP6, GPR132, GPR45, GPR75, GRIA4, GRIK3, GTF3C2, GUCY2C, GUCY2F, H2BC11, HERC2P3, HESX1, HNF1A, HS3ST3B1, IDUA, IFNA1, IGF2-AS, IGSF9B, IKBKB,
IL17A, IL1B, IL22, INSL6, INTS9, IST1, ITGB5, ITSN2, JPH2, KAT2A, KDM4B, KDM5B, KIF26B, KLF12, KLHL35, KPNA1, KRT31, KRT36, KRT84, KRTAP1-3, KRTAP2-4, KRTAP4-7, LAMP1, LINC00588, LINC01587,
LOC100130354, LOC100507284, LOC441204, LOC646934, LOC729164, MAFK, MAGEB3, MAGEL2, MAL, MAP1A, MATN1, MAU2, MCF2L-AS1, MGC2889, MMP16, MROH9, MTF1, MYH15, MYLK3, MYO7B, MYT1, NAA60, NCAM1, NCOA3, NENF,
NEU2, NFKB2, NKIRAS2, NOL10, NOP16, NOX3, NPBWR2, NPDC1, NPFF, NPY4R, NRDE2, NRF1, NSUN6, NSUN7, NTN3, OPRD1, OR1A2, OR1F2P, OR1G1, OR7A10, OR7A17, OR7E19P, P2RX3, PAK1, PAK4,
PAPOLB, PAPPA, PARD6B, PARVA, PAX8, PCCA, PCDHGA11, PCGF2, PEF1, PEX16, PHF14, PHF21A, PIDD1, PIGT, PIP4K2B, PLA2R1, PLEKHA8P1, POLR1F, PPBPP2, PPIA, PRDM16, PRDM9, PRKCH, PRKRIP1, PRPH2,
PTPN21, PTPRJ, PUS1, PVT1, PWAR5, R3HCC1L, RAB3GAP1, RAD51B, RALGAPA1, RALGDS, RAPSN, RASA1, RAVER2, RBM19, RECK, REPS1, RFPL3S, RNF8, RNLS, RPL12, RPL19, RPL34, RPL37, RPL7A, RPS19,
RPS20, RPS28, RPS6KA6, RRH, RRN3P1, RRP8, SEMA6D, SGCD, SLC25A4, SLC2A4, SLC35F5, SLC6A2, SLC9A8, SMAD5-AS1, SMG6, SMIM2, SNRNP200, SNTB2, SOCS1, SOX30, SPAG11B, SPATA2, SPATA6L, SSTR1, STUB1,
SUGP1, SYNRG, TAS2R13, TBC1D22B, TCL6, TEX14, TGFBR1, THAP9, TLE4, TLL2, TMEM120B, TNFRSF4, TNIP2, TNXB, TRAF3IP2, TRAK1, TRIM23, TRMT44, TSC22D2, TSGA10, TTC21B, TTLL5, TTPAL, ULK4, UNC5C,
UNC93A, USH2A, USP29, VHL, VSIG10, WDR59, WIPF2, WNT4, WRNIP1, XCR1, YJU2B, ZBTB40, ZBTB6, ZCCHC4, ZKSCAN5, ZNF205-AS1, ZNF235, ZNF3, ZNF391, ZNF460, ZNF510, ZNF668, ZNF79, ZNF862, ZZEF1

Down-regulated or lower (300):
ACKR2, ACKR5, ADAM20, ADAM30, ADCY10, AGFG2, AKAP5, ALDOAP2, ALOX12P2, AMELY, ANGPT4, AOC4P, APEH, AQP7, ARHGAP35, ART1, ASMT, ASPM, ATAD5, ATG10, ATP2B3, ATP6V0A2, AURKB, AZGP1P1, B4GALNT1,
BLTP3B, BOK, BRD8, BUB1, C13ORF41, C22orf46P, CABIN1, CABP2, CACNA1I, CAT, CCDC134, CCDC57, CCHCR1, CCNA2, CCNB1, CCNB2, CDC20, CDC25B, CDC25C, CDK1, CDKL2, CDT1, CEMP1, CENPI, CENPM,
CFAP70, CHRNA6, CHRND, CHST8, CIC, CNGB3, CPLX2, CPNE6, CRHR1, CROCCP3, CRYBB3, CRYGC, CSNK2A1, CTNNA3, CYP2A7P1, CYP2F1, CYREN, DAZAP1, DCLK2, DDR1-DT, DENND6B, DEPDC1, DHFR, DLGAP2, DNAJC9,
DOC2B, DSCC1, DSN1, DTNB, DTYMK, EFCAB6, EFR3B, ELP6, ERI3, ESPL1, FANCA, FBXO22, FGF23, FKBPL, FNDC8, FOXH1, FOXL1, FOXN1, FOXN2, FOXP3, FRMPD4, FZR1, GABRG2, GABRR2, GAD2,
GFOD2, GFRA3, GIPR, GJA8, GJB4, GLB1L, GLRA1, GLRA2, GNAO1, GNAT1, GOLGA2P5, GPR31, GPR50, GRIN2B, GRIP1, GRK1, GSN-AS1, GTSE1, H1-5, H2AC15, H2AX, H2BC14, H3C11, H3C2, H3C7,
H4C13, H4C2, HABP4, HDAC6, HEYL, HMGXB4, HMMR, HTR1A, HTR4, HTR6, HTR7P1, HUNK, ICAM5, IFT25, IGHG1, IGLV6-57, IKZF4, IL36A, ITGAE, KCNA2, KCNC3, KCNJ5, KCNQ1DN, KIAA0509, KIF20B,
KIF22, KIF24, KIFC1, KIR3DX1, KLHL1, KLHL22, KLK15, KNTC1, KSR1, LENEP, LHX5, LOC730227, LOC80054, MAD2L1, MADCAM1, MAP2K7, MCM4, MEPE, MGAT3, MMP25, MRE11, MS4A5, MTHFR, MTMR8, MTNR1B,
MTOR, MUC8, NCAPG, NCAPH2, NCKIPSD, NDC80, NEIL3, NEK2, NKX6-1, NR6A1, NUDT7, NUP188, ONECUT1, OPRM1, OR10C1, OR12D2, OR3A1, OSBPL7, PAOX, PBOV1, PCDH1, PCDHA5, PCDHB1, PCNA, PDE11A,
PDGFB, PHAF1, PHF24, PHYHIP, PIGO, PLAAT2, PNPLA2, POLR3F, POU2F2, POU6F1, PPEF1, PPIL2, PPP1R37, PRAMEF11, PRIM1, PRKACG, PRKN, PSG11, PTCH2, PTTG3P, RACGAP1, RAD51, RAD54L, RASGRF1, RBMS2,
RCE1, RDH8, RECQL4, RENBP, RFPL3, RHEB, RHO, RPL21, RPS29, RPS3A, RREB1, RRM2, RRP7A, RSPH6A, RSU1, RTEL1, RTL10, RUNX2, SCN2B, SCNN1G, SEC14L3, SEMA7A, SH2D3C, SHMT1, SLC13A2,
SLC14A2, SLC5A7, SPN, SPTBN4, SQSTM1, SYT12, TAS2R7, TBX1, TBX10, TBX6, TCF3, TCP10L, TCP10L3, TEX11, TEX13A, TFDP3, THOC5, TIMELESS, TIMP1, TK1, TOP3A, TPGS2, TRD, TREX1, TRGV5,
TRIM17, TRNAU1AP, TROAP, TRPV5, TSPY1, TTK, TTLL12, TUB, TUBA3C, UCHL5, UCP3, USP2, VPS28, VSX1, WNT8B, ZC3H7B, ZFR2, ZKSCAN3, ZNF174, ZNF197, ZNF280B, ZNF324B, ZNF639, ZNF771, ZSWIM8

Gene set: PRPF4B knockdown 96h A375
